CPC006 RMGI 6H-BRD-K00317371-10.0
Homo sapiens, Enrichr library LINCS L1000 Chem Pert

Set type: genes differentially expressed after treatment with a drug or compound
Resource: https://clue.io/

Up-regulated or higher (77):
DERA LRPAP1 C1orf35 SLC14A2 CROCC APEH CALD1 CSTF1 EBP NALF2 MIA2 EID1 ATG9A EPS8L2 EML3 BLOC1S1 BLNK POLD4 KHDC4 CASKIN2 EPOR GCAT ARIH1 GAPDH PTK2B
ATP6AP2 ATP2C1 GBX2 CYP51A1 CCHCR1 CNOT8 BAHD1 CD47 APBA1 CCL5 EAPP PKP3 EDA PHGDH EHMT1 ABHD5 COPS8 CDHR1 STX1A AURKA CGGBP1 ERG ALDOB SLC35F6 COL1A1
ZNF821 ZNRF4 IFI44L ZBTB35 PLS1 DMWD BTF3P11 CGRRF1 DNTTIP2 DNAH3 FGFR2 HNRNPH2 ANKRD36BP2 ADAM10 CD40 DKK3 FAM184A CREB3L1 UBE3C CENPC CCDC144A CLDN18 ASS1 ADGRB1 ERLIN1
LOXL1 ARFIP1

Down-regulated or lower (70):
ZWILCH, CNOT6, KCNJ12, HTR3A, BAHCC1, TPI1, NPY4R, PRR16, CMAS, MARS1, ACRV1, COCH, MCTP1, SERPINA6, PYGL, OSBPL7, GFPT2, PPP6R1, P2RY2, CRYZ, KCNA2, DSN1, CCKAR, L1CAM, CD164,
WSB1, IGFBP1, ECPAS, DTX2, COX7A2, NRIP3, MPP3, ATP6V0C, KIAA0319L, ERLIN1, PRKCI, SYNRG, HSPA13, FGA, NR4A1, ATXN10, APOE, COX7B, MRPL19, LZTS1, NR3C1, CRBN, HMBS, MDN1, SYTL2,
LSM14A, EPB41L1, NRIP2, ZNF768, LGI2, FNDC3A, CLN3, IFNW1, DOCK9, PRPF18, INO80B, LGR4, DTNA, LIMCH1, NPR2, RRP1B, ZNF468, ZFAND5, OR10J1, RBKS
